Gene list: Genes Up-Regulated In HDACi-106 Treated PBMCs From Friedreich Ataxia Carriers Vs Controls GSE30933
Species: Mus musculus
Database: Enrichr library HDSigDB Mouse 2021
Study: GSE30933
Set type: gene signatures collected for Huntington's disease research
Resource: https://www.hdinhd.org/

Genes (1514):
Tmem205, Col6a2, Pmp22, Axin1, Cyfip1, Pnpla7, Alg8, Igf2bp2, Ctsk, Rab4b, Pacs2, Calhm6, Gpx1, Fbxo44, Psme3, Sparc, Dtx3, Gatb, Aldh1a7, Wdr45, Nudt14, Slc38a10, Dynlrb1, Snx11, Pcbd1,
Dus3l, Folr2, Cimap1b, Batf, Gmppa, Il3, Cox15, Wnt10b, Parp10, Apobr, Cystm1, Nek6, Arrdc4, Tyrobp, Cd99l2, Slc46a1, Ncaph, Src, Urm1, Adap2, C1qtnf1, Ctrl, Apoc1, Timp1, Shkbp1,
Asb17, Slc37a2, Gsn, Clec5a, Pemt, Bcap31, Sbno2, Gimap8, Fggy, Slc52a2, Phactr1, Itga5, Las1l, Plekho2, Icam5, Ido2, Npl, Pdcd1lg2, Smc5, Mcrs1, Ddx41, Apex2, Rgl1, Pnkp, Ankzf1,
Dnpep, Haghl, Plau, Hcfc1r1, Dok3, Lhx3, Myrfl, Serpinh1, Ttyh3, Arhgdia, Imp4, Prkcd, Bcs1l, Tmem161a, Foxred1, Vkorc1l1, Rassf7, Ucn3, Srrm2, Gchfr, Nckap1l, Tnfrsf21, Rras, Rnase6, Pole,
Tubg2, Cdk5rap3, Eno2, Snx24, Arhgap31, Arpc4, Plekhg3, Mphosph6, Rrbp1, Fcho1, Nrp1, Sh3pxd2b, Kctd2, Cops7a, Ephb2, Mov10, Arhgef2, Gaa, Sugp2, Ostn, Cldnd2, Ttll4, Rrp9, Sgsm2, Ncstn,
Tmem140, Pnma3, Katnb1, Sil1, Mettl27, Triobp, Agtrap, Flvcr2, Cfp, Slx1b, Commd1, Acta2, Ctsc, Slc26a11, Itgam, Dpagt1, Adat3, Ercc2, Ccdc88b, Cpsf4, Ltk, Il4i1, Limk1, Rasgrp2, Dram1,
Cmklr1, Lrrc61, Tm9sf1, Igflr1, Man1b1, Gpr84, Adamts8, P4hb, Tmem163, Bag6, Pax8, Mgat1, Maf, Tubb3, Pomgnt1, Hexb, Olfml2b, U2af1l4, Dcps, Avpi1, Noc4l, Tspo, Atp6ap1, Csk, Mb,
Hs3st2, Arhgap27, Slc5a6, Mcrip1, Ikbkg, Fzd2, Basp1, Taf1c, Pcdh7, Scamp2, Nr1h3, Htr1b, Ptpro, Tnfsf13, Bri3, Rassf4, Parvg, Amt, Cbfa2t3, Zeb2, Kat2a, Nme8, Tns3, Pparg, Arhgap9,
Pan2, Cyc1, Mlh1, Slc25a28, P2rx1, Aldh16a1, Gss, Nceh1, Abr, Ldoc1, Gsdme, Myo9b, Entpd1, Coq9, Whr1, Krt86, Lamtor4, Ripk3, Aldh2, Afg3l2, Rmnd5b, Wfdc9, Fuom, Smad1, Parp3,
Abhd16a, Coro1a, Atp2a2, Emp3, Kcnc4, Ctns, Samm50, Blnk, Tbc1d10c, Slc8b1, Setdb1, Lyl1, Slc27a3, Mapkapk3, Htra1, Eras, Eif5a, Wfdc8, Cndp2, Itgb5, Rdh13, Fah, Aoc1l1, Cd2bp2, Prkag1,
Tymp, Tlr4, Capg, Hs3st1, Snrnp25, Sft2d3, Vamp1, Tmem175, Hmgcl, Comt, Lamtor1, Trmt1, Brpf1, Ankrd22, Vav2, Arrb1, Lgals2, Idh3g, Rangap1, Dpp7, Faap100, Mcm5, Atp6v0b, Tollip, Cel,
Frs3, Lgals3bp, Adrm1, Iqgap2, Ralgds, Tcf25, Pmfbp1, Kmo, Capn11, Apba3, Fcgrt, Polm, Tnfsf13b, Pigq, Polr2e, Ucp2, Rasgrp3, Tysnd1, Rpusd3, Krt72, Ghdc, Lrrc9, Trim47, Mob3c, Scarb1,
Plagl1, Slc33a2, Zc3hc1, Ifitm1, Ube2s, Fbxw4, Elane, Pla2g4b, Ctsa, Ano9, Glb1, Best1, Arhgef19, Ly86, Nisch, Tmem176a, Vamp5, Nit2, Tubb4b, Loxl3, Ninj1, Dgcr6, Telo2, Mgst2, Ascl2,
Krabd3, Nlgn2, Vash1, Brd9, Smad6, Dnph1, Mfsd12, Gtpbp2, Myg1, Galt, Trpm4, Igfals, Tbcd, Slc38a7, Chmp6, Syne4, Psrc1, Hectd3, Acox3, Tspo2, Ift43, Slc20a2, Sigirr, Dhrs4, Kctd13,
Fcgr2b, Ankrd33, Lgals9, Sema4f, Fdxr, Gzmk, Zmynd10, Spr, Cbr1, Pex14, Mok, Nt5dc2, Clptm1, Hacl2, Mrpl43, Cpsf1, Mtx1, Nfasc, Rsrp1, Cd33, Fam193b, Osbpl7, Glmp, Mmp9, Myo1a,
Fam3a, Mst1, Pepd, Atp8b4, Tkfc, Cggbp1, Cntnap1, Tmem51, Nagk, Nlrx1, Pstpip1, Plbd2, Ccdc136, Sgsh, Lztr1, Lat, Tspan32, Fam20c, Tut1, Cenps, Arsb, Pold1, Camk1, Axl, Rnpep,
Rrp12, Psen2, Rab20, Cuedc1, Als2cl, Adcy4, Tceal9, Rnf19b, Lilra5, Grn, Slc25a34, Mcm2, Cdh17, Sh3bp1, Slc43a2, Jup, Shb, Tango2, Nupr1, Rab24, G6pc3, Lpcat4, Rogdi, Mcoln1, Tesc,
Prg2, Cldn17, Tsc2, Aldh3b1, Rhbdf2, Snx8, Ubxn6, Brms1, Slc16a11, Cldn7, Alkbh6, Tmem138, Alg3, Fez2, Slc29a3, Hsd17b10, Spred1, Ccr3, Fermt3, Cyb561d2, Tmem37, Dtd1, Dysf, Sertad1, Cd151,
Trex2, Ap1g2, Gps1, Rcn1, Batf2, Plekho1, Dab2, Acad9, Lmnb2, Pyroxd2, Oplah, Nadsyn1, Slc36a1, Tbc1d2b, Tnnt1, Armh1, Zfyve1, Ap2s1, Thnsl2, Gusb, Sh3bp5l, Pdpn, Dock5, Qtrt1, Pole4,
Wdr81, Psmd1, Irf5, Zbtb48, Plxna1, Cep250, Rab32, Gmip, Antkmt, Sf3a2, Eva1b, Atp6v0a1, Slc7a7, Tmem101, Prss21, Sgpl1, Tex264, Cdca5, Msl3, Gla, Pmm2, Bmp1, Nsdhl, Mgll, Mvp,
Mettl3, Rusf1, Cyp27a1, Mkks, Hrh1, Bcat2, Mcrip2, Bad, Rgl2, Ptov1, Map3k20, Tpcn2, Reln, Eif6, Mab21l4, Fcer1a, Acy1, Klhdc7b, Pcdha2, Impdh1, Acvrl1, Ninj2, Mrps26, Cavin3, Flii,
Nol12, Irak1, Pgls, C1qa, Abca7, Abca2, Slc23a2, Tpm2, Akap8l, Lgals1, Rad51ap1, Asgr2, Nsun5, Itsn1, Pram1, Slc22a16, Muc20, Lhfpl2, Pccb, Mutyh, Ltbp4, Iftap, Gna15, Gstm2, Il1r2,
Uba7, Mmp14, Kifc2, Htra2, Lrsam1, Recql5, Fbp1, Fam24b, Serping1, Rbck1, Cfap46, Coro6, Tmc8, Fkbp4, Etv5, Wdr27, Fastk, Cd81, Il27ra, Zfyve19, Pltp, Nkg7, Sec31b, Flad1, C3,
Gmpr, Chst13, Sgsm3, C1qb, Gab3, Srrt, Rbp1, Foxr2, Slc29a2, Galk1, Fn3krp, Mogs, Arhgap10, Ccdc172, Cebpa, Smg5, Pbx4, Naglu, Pgap3, Rtl8a, Adgrb3, Ccdc34, Col9a2, Tspan17, Abcc10,
Asah1, Phgdh, Catsper1, Rhpn1, Tfpt, Ada, Daxx, Eral1, Adck5, Paxx, Nefh, Eml3, Cstf3, Inpp5e, Cd63, Rps19bp1, Nqo1, Atp6v0d2, Shfl, Ctsl, Ndn, Fahd2a, Glra1, Zdhhc8, Trim11,
Reg3g, Gsdmd, Rps6ka2, Idh2, Tyk2, Tmem134, Scamp3, Lgmn, Macroh2a1, Clmn, Mad1l1, Vps52, Wdr13, Cyp2s1, Tnnc1, Pop7, Ak1, Vrk3, Pnpla6, Cog4, Cd300c, Cxcl10, Rpusd1, Kif2b, Nudt8,
Tspan4, Slc47a1, Cotl1, Stard3, Sin3b, Abi3, Dgkz, Gask1b, Mvb12a, Pfkl, Ids, Rec8, Eno3, Vat1, Fgr, Ptms, Farsa, Tarbp2, Fes, Rad9a, Myof, Gstm7, Cpt1b, Sdsl, Odf2l,
Dhx35, Rabl6, Slc15a3, Desi1, Zbtb17, Taok2, Cfap61, Duoxa1, Idh3b, Dnaja4, Cenpt, Cd72, Lrrc25, Cnksr3, Ptpn7, Ncf4, Runx1t1, Katnip, Homer3, Tnk2, Mlkl, Osgin1, Ccl11, Slc35a4, Oaf,
C1qtnf6, Tlr5, Nup93, Thop1, Clec11a, Mmd2, Atp6v0c, Suv39h1, E4f1, Sema4a, Commd9, Bricd5, Ccdc9b, Dapk1, Prex2, Pdlim7, Susd1, Csnk2b, Slc7a8, Lamp2, Hps4, Cd14, Ap5s1, Ms4a4a, Cabin1,
Efemp2, Rbp7, Abcc3, Ccl8, Chst14, Dhrs7b, Vps28, Fam174c, Npepl1, Mtrr, Hcst, Bloc1s1, Atic, Adgre1, Xpo5, Nfkbie, Lamb2, P4htm, Yju2, Tnfrsf1a, Gstm4, Phykpl, Cyb561a3, Dnajc4, Zbtb46,
Mpdu1, Slco2b1, Cda, Hapln4, Ccdc24, Lpar6, Armcx4, Dmac1, Gale, Ltbp3, Pycard, Fgl2, Abhd12, Pdxk, Fasn, Rtp4, Mllt6, Ssc4d, Lipa, Vars2, Khnyn, Wdr91, Aspscr1, Pin1rt1, Strada,
Fxyd6, Rnh1, Bcl2l1, Rnasek, Mrtfa, Lamp5, Bhlhe41, Cfb, Card9, Trappc2l, Uckl1, Apoc2l, Tbc1d2, Sdc4, Slx4, Arhgef11, Mertk, B4galt7, Parvb, Pla2g15, Fut4, Polr2i, Colec12, Sars2, Fcer1g,
Zmiz1, Klhdc4, Ttf2, Lmna, Pnkd, Atp13a1, Ino80, Vps39, Tmem234, Iffo1, Bcl3, Hgs, Micall1, Mitf, Gucd1, Ddrgk1, Il18rap, P2rx4, Cfap410, Ifitm2, Dagla, Tinf2, Nos2, Capn3, C1qc,
Piwil2, Cdh23, Cnrip1, Pofut2, Hapln3, Nfkbid, Acd, Naaladl1, Cog7, Drg2, Elovl1, Rmdn3, Irf9, Angptl6, Lrpap1, Hspa1l, Pck2, Myh3, Krt81, Exosc5, Wbp2, Nucb1, Adhfe1, Gpr137, Psmb8,
Sh2d4b, Tepsin, Fis1, Galc, Snrnp70, Uqcrc1, Ttc39b, Map4k1, Cacna1i, Cd300a, Slc24a4, P2ry6, Rnaseh2a, Gpbar1, Hdgf, Glra3, Adk, Ttll12, Wdr4, Slc2a8, Trem2, Scin, Eftud2, Capn12, Capns1,
Ogfr, Jade2, Hpcal1, Paqr4, Siglecl2, Edem2, Gfus, Nrros, Hscb, Sh3tc1, Renbp, Anxa2, Cluh, Atg7, Tagln, Nrbp2, Zap70, Kctd17, Nfkb2, Hdc, Sharpin, Oscar, Srm, Plekhg2, Trmu,
Zmynd15, Coprs, Zscan26, Cpq, Tmem255b, Mc2r, Plaur, Vamp8, Irf3, Gabbr1, Arhgap33, Muc1, Traf3ip3, Arfgap1, Aoah, Mat2a, Ints11, Gnas, Gmppb, Lst1, Clec1a, Rfx5, Col23a1, Eepd1, Pde6h,
Trabd, Vps41, Lipt1, Cdc25b, Pwwp3a, Pex10, Mgl2, Slc1a3, P4ha2, Cxcr3, Nthl1, Aprt, Eng, Kirrel2, Ehd4, Wdr46, Stard8, Pced1b, Cbs, Ptrh1, Pcsk7, Ralb, Ndufs7, Ubd, Dgka,
Mettl17, Parp12, Soat2, Man2c1, Robo3, Emp1, Atg16l2, Acot11, Zkscan3, Spata22, Ndufv1, Ikzf4, Hcls1, Slc2a9, Siva1, Elp6, Dhrs11, Cd300lf, Mydgf, Plxnb1, C5ar1, Tpra1, Cacna2d3, Nectin2, Nmral1,
Pon2, Rfx1, Clcn7, Fig4, Havcr2, Tedc1, Rab3il1, Med25, Gnptg, Sdf4, Slc11a2, Tmem80, Epn1, Bysl, Snx33, Mvb12b, Pilrb2, Dido1, Psma7, Tm7sf2, Mmp25, Npc1, Rnf152, M1ap, Pkd2l1,
Pigt, Sfxn3, Fdx2, Rnf214, Fbxl6, Fam174a, Def8, Ptprj, Neurod2, Fgfrl1, Tpsb2, Cyba, Miip, Ctsd, Tmem63a, Tnfrsf14, Zfhx3, Rgs11, Slc17a9, Ptdss2, Elf4, Cib1, Slc61a1, Cad, Comtd1,
Cybc1, Cdk10, Spats2l, Dpcd, Serpinf1, Rgs12, Spag7, Alox5, Mpv17, Cytl1, Adora3, Myo7a, Cxcl11, Hps1, Gpr162, Polrmt, Pigg, Nlrp2, Gas6, Hk3, Spag5, Cyb5r3, Ficd, Gps2, Zdhhc16,
Trappc6a, Slc26a6, Vps9d1, Mrpl23, Plekhg4, Spryd3, Gpaa1, Fabp4, Cops6, Slc6a12, Taf10, Rfxank, Krtcap2, Abhd14a, Col18a1, Ndufs8, Ltbr, Neil1, Ly96, Csad, Cacna2d4, Emilin2, Tmem143, Exoc3, Dusp3,
Mpp1, Gak, Ipo13, Pgghg, Mgst1, Cd163, Hk1, Hsd17b14, Colgalt1, Tmem94, Atox1, Cxxc1, Gbgt1, Hmox1, Smarcc2, Ndufb7, Sash1, Ikbke, P3h1, Coro1b, Hps6, Caskin2, Clec12a, Nelfe, Abcc5,
Msr1, Atad3a, Slc37a1, Nmbr, Timmdc1, Vps45, Anpep, Carmil2, Cd207, Gngt2, P2ry13, Cd300ld4, Nme3, Tubgcp6, Spi1, Dmwd, Mrpl24, Angel1, Epsti1, Colq, Gimap6, Rnf183, Ndufa3, Mapk8ip3, Glyctk,
Rprml, Lpar1, Slc25a39, Abcd1, Hemk1, Tpte, Pex11g, Vps33b, Zdhhc7, Ssh3, Zic3, Gm2a, Gba2, Cks1b, Trim14, Calu, Tm6sf1, Vkorc1, Zgpat, Tnfrsf25, Ttc23, Kcnmb1, Atp6v1d, Spata20, Rnase4,
Tnfaip2, Mtln, Nadk, Lzts2, Cstb, Vsig4, Cd84, Nup85, Tab1, Ptcd1, Cpsf2, Nxf7, Tor3a, Ano10, Gpr68, Ceacam2, Macroh2a2, Wnt10a, Cish, Cxcl9, Uqcr11, Arsa, Ptges2, Arhgap4, Sap30bp,
Ctsz, Marchf2, Tifab, Trip6, Snhg11, Arhgap30, Ccs, Vps4a, Spns1, Slc31a2, Mrpl37, Tmem268, Romo1, Inf2, Ap2m1, Lair1, F12, Grina, Lrch4, Krtap3-2, Smarcd3, Vps26b, Faah, Plxna3, Reg3b,
Trerf1, Atp6v1f, Aph1b, Nudt16, Piezo1, Plec, Inppl1, Celf6, Mettl26, Cln6, Top3b, Dvl3, Bcl2l2, Anapc11, Slc35f3, Ankhd1, Rnase1, Krt83, Krt73, Mapk13, Cst7, Ddx56, Dus1l, Yjefn3, Dennd1c,
Atpaf2, Baiap2l2, Kcnk6, Dnajc5, Dhx38, Slc49a4, Rfng, Stk25, E2f2, Pex5l, Cpa5, Txnrd2, Ptpn6, Syne2, Creg1, Trim26, Hnmt, Pld1, Aif1, Msrb2, Mical1, Tef, Creld1, Dgat1, Sort1,
Idua, Lmf2, Prxl2a, Cst6, Usp5, Tpgs2, Accs, Stoml2, Gucy1a1, Kcnn4, Igf2bp1, Dpp9, Pi4kb, Ppm1m, Sphk2, Cul9, Slc25a22, Ccl3, Sccpdh, Psmc3ip, Zp2, Metrnl, Pwwp2b, Stxbp2, Slc25a19,
Kmt5c, Gpnmb, Prxl2b, Pla2g4c, Acp5, Sds, Stoml1, Dhx34, Trpv4, Hfe, Lgals3, Osbpl5, Creld2, Sco2, Naa10, Neu1, Dennd2d, Emilin1, Mamdc4, Strn4, Atl3, Tmem141, Spint2, Ino80e, Odf2,
Best3, Ifi30, Hgh1, Stab1, Ptpn23, Tomm40, Actr1a, Pi4k2a, Urod, Reep4, Trim7, Atp13a2, Wrap73, Clec4d, Cd40, Slc39a3, Trappc9, Yif1b, Agap3, Pla2g7, Adora2b, Dnajb12, Rnf123, Igsf6, Ciita,
Txnl4b, Ercc1, Trap1, Tsc22d3, Psme2, Dennd6b, Tcirg1, Dnah1, Lonp1, Camkk2, Miga2, Ubtf, Akr1a1, Pidd1, Trim46, Itgal, Bop1, Krtap10-4, Slamf8, Fiz1, Tpcn1, Stat6, Exoc7, Cideb, Cmip,
Tcea2, Slc35b1, Dhrs9, Tubg1, Xaf1, Cyth4, Spsb3, Sec24c, Tmem259, Elmo3, Fam234a, Ascl4, Hsf4, Rer1, Apbb3, Farp1, Sema6b, Col4a5, Ms4a2, Rps6ka4, Tmem219, Mbd6, Fibp, Cox8a, Cldn23,
Man2b1, Dhx58, Nelfb, Upf1, Dmap1, Rdh5, Slc41a2, Stk11ip, Ndufb3, Myo1f, S100a13, Acadvl, Pdia4, Slc39a11, Chtf18, Mlph, Chchd6, Hyi, Dpep2, Slc9a9, Hyal2, Spire1, Stk36, Pou4f2, Camk1g,
Rasal1, Acp2, Tns1, Plcg1, Sult1a1, Zdhhc24, Avp, Gdpd3, Nagpa, Slc29a1, Adap1, Tkt, Notch4, Hspe1-rs1, Nudt16l1, Gnrh1, Adam15, Slc12a9, Tapbp, Dxo, Srpx, Mtch1, Amer1, Ccl2, Plod1,
Pgd, Ces4a, Plcb2, Slc3a2, Wdr6, Krtap10-30, Skap2, Ubtd1, Bscl2, Ascc2, Ctsh, Nubp1, Xcl1, C1rl, Krt1, Tesk1, Uros, Cinp, Mb21d2, Rexo1, Rnf166, Rps21, Krt2, Fhl3, Adamdec1,
Tcn2, Trim21, Pcolce, Ddx39a, C2, Lad1, Decr2, Tbcb, Tmc6, Pex11a, Uts2, Eif3b, Pomt1, Myo1g, Tgfb3, Mrpl27, Pcyt2, Ift122, Cdc20, Ifi35, Lap3, Rpl26, Phf19, Cygb, Rhot2,
Igfbp7, Selenoo, Tmem9, Osbpl1a, Unc13d, Fbxo6, Mib2, Pgap6, Josd2, Uck1, Csrp1, Pgf, Noxa1, Pdia6, Trpv2, Dok2, Stmn3, Rhbdd3, Alg13, Mier2, Dgkq, Mgrn1, Vac14, Slc27a1, Ap3m1,
Cplx3, Dusp23, Cldn15, Cpne9, Pced1a, Rexo5, Atp9b, Lag3, Zdhhc12, Lrmda, Sytl1, Uap1l1, Slc67a1, Cybrd1
